Organism: Homo sapiens
Source: Harmonizome dataset LINCS L1000 CMAP Chemical Perturbation Consensus Signatures
Set type: small molecule perturbation
Association: gene-small molecule associations by differential expression of gene following small molecule perturbation
Measurement: gene expression by L1000 assay

Increased expression (62):
TARBP1, TCEAL4, CDC20, NFATC4, H2AC6, ZNF593, TNFRSF14, OVOL2, NFKBIB, UROS, PDLIM1, RRP8, CTNNBIP1, CCN6, CSN1S1, GPN2, BTC, ELSPBP1, NSFL1C, SFT2D2, MGLL, NDP, CD40, PAK1IP1, ARG1,
LIFR, NCF1C, DEFB126, PCGF1, TIE1, GBA1LP, PCDHA6, STYXL1, IFIT2, NKG7, AURKAIP1, MRPS2, ADGRL4, DDX18, CCL15, PEF1, IGLL1, SUV39H1, AARSD1, EXOC3, GTF3C5, PMS1, WFDC8, TBL3, NABP1,
PES1, PTGER2, CHN1, STOML1, PCYT1B, AMD1, TUBA4A, LRRC47, PLGRKT, IDH3B, GYG1, MLH3

Decreased expression (92):
P4HA2 ERCC4 GNA14 RBM4 RPL6 GAPDH HSPD1 BTF3 THBS4 GIT2 CFL1 KIF3B RPS24 ASH1L GTF2H2B PPFIA2 SULF1 NACA TACR2 RFX5 USP16 ANKFY1 CASK UBQLN4 PRL
ARHGAP44 MOBP GRIN2A KHDRBS2 CARMIL1 CPQ MCC ARHGAP32 UBXN7 GLT8D2 CACNG5 PRRG1 IL1RAPL2 RHOBTB2 NIPAL2 ACTR8 PCBP2 RPS4X RPS13 SNTB2 RPS25 GTF2H3 ANKRD10 EEF1A1 GREB1L
TASL AGAP1 B9D2 CACNG3 CTSB RPL37A RPS27A DDX21 DLGAP2 CEL SLC13A3 DPP8 ZNF665 SRP14 TSPY1 SLC5A7 PDHB RPS20 CNTNAP1 ZNF264 RACK1 SCAMP1 C11orf16 RPS29 ARMC9
AMHR2 HMBOX1 SLC25A14 DIS3 SLC25A5 CAMK2A PCDHGB5 MLXIP TIMP3 XRCC2 EEIG1 GIGYF2 ZFHX3 AFF1 RALGPS1 CACNA1H RPLP2

Gene set: BRD-K07536006
